Gene set: hydroxyzine
Species: Homo sapiens
Database: Harmonizome dataset LINCS L1000 CMAP Chemical Perturbation Consensus Signatures
Description: A N-alkylpiperazine that is piperzine in which the nitrogens atoms are substituted by 2-(2-hydroxyethoxy)ethyl and (4-chlorophenyl)(phenyl)methyl groups respectively. (Chemical Entities of Biological Interest Ontology, CHEBI_5818)
Set type: small molecule perturbation
Association: gene-small molecule associations by differential expression of gene following small molecule perturbation
Measurement: gene expression by L1000 assay

Increased expression (5):
- SNAP25 (synaptosome associated protein 25)
- NOS3 (nitric oxide synthase 3)
- STUB1 (STIP1 homology and U-box containing protein 1)
- FADS3 (fatty acid desaturase 3)
- BLTP2 (bridge-like lipid transfer protein family member 2)

Decreased expression (1):
YME1L1
